BG-1005
Homo sapiens, Enrichr library LINCS L1000 Chem Pert Consensus Sigs

Set type: genes differentially expressed after treatment with a drug or compound
Resource: https://maayanlab.cloud/sigcom-lincs/#/Download

Up-regulated or higher (244):
AAMDC ABCD3 ABCF3 ACAD8 ACTR6 ADCY9 ADRB2 ALDOC AMDHD2 ANKRD27 ANOS1 ARFIP2 ARHGAP29 ARHGEF18 ASF1B ASMTL ATG2A ATOX1 ATP6V1C1 ATP6V1D ATP6V1E1 BIRC7 BLM BLMH BUD23
CALCOCO2 CCDC28A CCND3 CD22 CDKN1C CETN2 CFD CGA CHI3L2 CHKA CHST12 COG5 CPD CRK CRNKL1 CTR9 CTSA CXCL14 CYB5A CYB5R1 CYFIP2 CYP26B1 DCTN3 DDX10 DHDDS
DHRS2 DNAJB1 DPM1 DRAP1 DRC9 EAF2 EBNA1BP2 EEF1A2 EFEMP1 EFHD1 EGR1 EIF5B EMC2 EPB41L2 ERGIC2 EZR FADS3 FAM117A FBLN5 FBXO2 FCGBP FOLR1 FOS FOSB FUCA1
G0S2 GATM GCAT GCDH GIPC1 GLS GMCL1 GNA11 GOLGA7 GOT1 GPD1L GPN3 HERC5 HIBCH HK2 HMG20B HOOK2 HPCAL1 HSDL2 HSPA1A ICAM1 IDH3A IDI1 IFT52 IFT57
IGF1R IK IL11 IL1B IL6 INSIG1 ITIH5 ITM2A KAZN KIF2C L1CAM LIMA1 LRRFIP1 MAGEA3 MAGEA4 MAN2B1 MAOB MCM10 MCOLN1 MDH1 MGLL MLF1 MNAT1 MPC1 MPZL1
MSH2 MSRB1 MT1E MT1F MT1G MT1H MT1HL1 MT1X MT2A MTRR MYCBP NCAPD3 NDNF NDUFB3 NDUFV1 NFIC NHERF1 NIT1 NME7 NOC2L NOLC1 NOSIP NPC1 NQO2 NR4A1
NSFL1C NUP107 NUP133 NUP43 NUP93 OAT OLFM1 PCDH9 PCMT1 PDCD6 PDE6D PEG10 PEX3 PIK3R4 PLA2G15 PLAAT3 PMM1 POLR2L POLR3K POP5 PRKACA PRPF18 PRPF4 PSMD13 PTPN1
RAB11FIP1 RAD9A RETREG1 RFC2 RGS16 ROGDI RPA1 RRAGC RRAGD RRP1B RUNX3 RUVBL1 RUVBL2 S100B SAR1B SCGB1A1 SDC4 SEMA3A SERPINE1 SETD3 SF3B5 SIX1 SKAP2 SLC17A7 SLC25A4
SMARCD3 SMYD3 SNAP23 SNAP25 SNAPC1 SOAT1 SPA17 SPIB SPINK2 SQSTM1 SSBP2 STAT1 STX1A STX7 SUCLG1 SUSD4 TAX1BP1 TECR TFRC TKTL1 TMCO1 TMEM41B TNC TNFSF10 TPCN1
TRAK2 TRAPPC4 TSNAX TSPYL5 TUBA4A TUBB2B UAP1L1 UCHL3 UCHL5 VGF VPS35 WFS1 WIPI1 WWC1 YIPF5 ZDHHC11 ZDHHC6 ZFP36 ZNF331

Down-regulated or lower (248):
ACKR3, ADH1C, ADH5, ADI1, AK4, AKR1C1, AKR1C2, ALCAM, ALDH1A1, ALDH3A1, ALG13, AMIGO2, AMMECR1, ANKRD10, ANXA1, ANXA4, AP1S2, APOL1, AQP9, ARAP2, ARGLU1, ATF5, BASP1, BAZ1A, BCHE,
BEX1, BTG1, CAMK2N1, CAPN2, CASD1, CCND2, CCNT2, CD93, CD99, CDC42SE1, CDK2AP1, CDKN1B, CEMIP2, CES1, CKAP4, CLEC11A, CLEC7A, CLIC2, COL4A5, COL4A6, COL5A2, COL6A2, COMT, CPE, CST3,
CTNNB1, CTSK, CXCL13, CYFIP1, CYP1B1, CYTIP, DCTD, DHRS7, DIAPH2, DKK1, DLG5, DPYSL3, DUSP3, DUSP4, ECM1, ECPAS, EIF5, ELF1, ELOVL6, EMP3, ENC1, EPCAM, F13A1, FADS2, FGF13,
FOSL1, FSTL1, GABRP, GALNT12, GALNT7, GASK1B, GATAD1, GBE1, GLUL, GOLM1, GPM6B, GPX2, GREB1, GSAP, GSTO1, GSTT1, GZMB, HACD1, HDGF, HDGFL3, HGSNAT, HIRA, HMGB3, HNRNPA1, HOXB2,
HOXB6, HSPB1, ID1, ID3, ID4, IDO1, IFITM1, IFITM3, IGFBP2, INAVA, IRAK1, IRS2, ITGAV, JMJD1C, KAT2B, KDR, KEAP1, KLF10, KRAS, KRT5, KRT8, KYNU, LAMB1, LDB2, LIN28A,
LMNB1, LRP10, LRRC41, LYZ, MAFB, MAP2K6, MAP4K4, MAPK6, MARCKS, MCTP1, MDK, MGST2, MLLT11, MSL1, MSMB, MTA1, MYC, MYRF, NCOA2, NES, NETO2, NID1, NRIP1, NRP1, NSMAF,
OGT, P2RY14, PCBD1, PCSK6, PDE4D, PDGFA, PDIA3, PELI2, PGRMC1, PHACTR2, PHF2, PIR, PLBD1, PMAIP1, PMF1, PON2, PPIB, PRDX4, PSD3, PTCH1, PTPN12, PTPRZ1, QPRT, RAB13, RABEP2,
RAD23B, RAP2B, RCBTB2, RCN1, RESF1, RGCC, RGS5, RIT1, S100A10, S100A13, S100A8, S100P, SALL1, SCAND1, SCG5, SCN3A, SCRN1, SDC2, SENP6, SERPINA1, SERPINH1, SH3BGRL, SINHCAF, SLAMF7, SLC16A1,
SLC38A2, SLC39A8, SMAGP, SNAI2, SOX17, SPAG7, SPON2, SPRY2, ST6GAL1, STAT6, STK26, TAX1BP3, TBC1D9, TF, TGFBI, TLK1, TMSB15A, TMT1A, TNS3, TOX3, TP53I3, TPBG, TRIM22, TSC22D3, TSPAN6,
TXNDC15, UBE2E1, UBE2E3, UBQLN2, UFC1, USP22, USP3, USP7, VDAC1, VEGFA, VOPP1, VPS13C, WSB2, XBP1, YBX3, ZBTB1, ZBTB10, ZBTB38, ZFAND5, ZFP36L2, ZHX2, ZNF532, ZSCAN31
